Fluoxetine-52 mg/kg in CMC-Rat-Kidney-1d
Rattus norvegicus, Enrichr library DrugMatrix

Set type: genes differentially expressed in rat or human cells and tissues after a compound
Resource: https://ntp.niehs.nih.gov/drugmatrix/

Up-regulated or higher (285):
Abcc4, Abhd14b, Abi1, Acaa1b, Acaa2, Acads, Acadvl, Acox1, Acy1, Adora3, Ahcy, Ak3, Akr1b1, Anapc5, Ankrd10, Anpep, Anxa5, Aqp4, Arap1, Arf5, Aspg, Atp1b3, Atp5mc2, Atp5pb, Atp6ap2,
Bckdk, Bok, Bri3, Bsg, Calm2, Calm3, Capg, Capn15, Cbs, Cbx6, Cdc42bpb, Cdh1, Cela1, Cggbp1, Chd4, Cisd1, Clcn1, Clcnka, Cldn3, Col18a1, Copa, Cops4, Cox5a, Cp, Creg1,
Cryab, Csrp1, Cstb, Ctdsp1, Ctnnal1, Cxxc5, Cyb5a, Cyp4a8, Dapk1, Defb1, Dek, Dhtkd1, Dio1, Dlat, Dnpep, Dsp, Egf, Eif2s1, Entpd4, Epcam, Ephx2, Eps8l2, Ermp1, Ethe1, Etnk1,
Exosc4, Exosc5, Ezh1, Ftcd, Fth1, Furin, G0s2, G6pc1, Gabarap, Gamt, Gclc, Ghdc, Gnpnat1, Gpx3, Grem1, Grn, Gsta2, Gstp1, Gstt3, H1f0, Hacl1, Hadhb, Hand1, Hcfc1r1, Herpud1,
Hipk1, Hk1, Hmga2, Hp1bp3, Hpn, Hsd11b2, Ibsp, Igfbp5, Inhbe, Inmt, Ints14, Ip6k1, Irf2bpl, Isyna1, Itm2c, Jade1, Kank1, Kgd4, Khk, Kiaa1191, Klc1, Klhdc8a, Pnp, Kmt2b, L1cam,
Lad1, Ldha, Ldhal1, Litaf, Lmbrd1, Ltap1, Macrod1, Macroh2a1, Maf, Maf1, Mal2, Man1c1, Manba, Map3k12, Map4k3, Mbtps1, Mccc1, Mgat3, Mgll, Mllt6, Mmp2, Mogs, Mpc1, Mpnd, Mrps5,
Mtarc2, Mtmr11, Myh9, Ndrg1, Ndrg4, Ndufb10, Ndufb5, Nek7, Nherf1, Niban2, Nlgn2, Nnt, Npm1, Nrbp2, Nupr1, Odc1, Osgin1, P4hb, Pabir1, Pah, Pbld1, Pccb, Pdcd7, Pdgfa, Pdk2,
Perp, Pgk1, Pi4ka, Pklr, Plat, Plcg1, Plec, Plekhb2, Pllp, Plpp3, Pnpla2, Polr2g, Popdc2, Ppfibp1, Ppp1cb, Ppp1r1b, Ppp2r1b, Prp2, Prpf6, Prss8, Ptcd3, Pttg1ip, Pyroxd2, Rab11a, Rack1,
Ranbp1, Rap1gap, Rb1, RGD1561181, RGD1564906, Rnpep, Rpl10, Rpl10a, Rpl23, Rpl6, Rps10, Rps19, Rps6, S100a1, S100a4, Sars1, Selenof, Selenop, Serpini2, Sert1, Sgta, Sh2b1, Shisa5, Slc12a2, Slc22a12,
Slc22a18, Slc22a2, Slc25a10, Slc27a2, Slc31a2, Slc37a4, Slc38a2, Slc3a1, Slc4a11, Slc6a18, Slco4a1, Smad5, Smim7, Smpd1, Snx3, Sort1, Sostdc1, Spon1, Spp1, Sptbn1, Sptbn2, Src, Srsf5, St3gal6, Stt3b,
Sypl1, Tacstd2, Tceal9, Tfam, Tle2, Tln1, Tmed2, Tmem50a, Tmem50b, Tmlhe, Tmt1a, Tns1, Tpcn1, Tpd52l1, Tpp1, Tprg1l, Tpt1, Tram1, Trim35, Tspan3, Tspan8, Txn1, Txnip, Ube2b, Urod,
Usp3, Vdac2, Vdr, Vkorc1, Vps25, Vps51, Vps9d1, Wbp2, Xylb, Ypel3

Down-regulated or lower (315):
Wdr83os Lrp2 Dgkg Bkgd Vim Swi5 Uqcrc2 Slc7a9 Pck1 Atp5f1c Plac8 Mgp Galm Tfrc Hspa5 Wdr1 Nat8f3 Gucy1b2 Mta2 Pcbp1 Folr1 Apoe Esd Fyttd1 Erp29
Acss2 Tagln2 Arf4 Taldo1 Atp5po Hspe1 Rida Cxcl16 Tmem205 Eln Hnrnpm Tgm2 Tmem248 Arpin Coprs Tpm2 Mrpl42 Ccnt2 Ubqln1 Fhl1 Tnc Tnfsf13 Stard7 Ndufb8 Fuom
Tmem150a Crym Klf9 Rnls Cd63 Snrpb Aif1 Dnajc8 Ybx1 Etfb Id2 Dao Scnm1 Prelid1 Pgrmc1 Ppp1ca Nfib Ca2 Cltc Eif5 Ppp2cb Bckdhb Pon2 Tmem14c Psmb7
Aadat Atp5mc1 Wdfy1 Tomm20 Ptgds Podxl Mrpl17 Pacsin2 Col6a3 Dst Ezr Cycs Anp32a Tmem183a Park7 Flna LOC103690178 Mpp1 Alad Msrb1 Cfl1 Cox7a2l Ak4 Sparc Tnfsf12
Lman1 Fcf1 Itpa Mdh2 Sephs2 Tubb4b Adipor2 Lhpp Psat1 Pcca Comt Tacr1 Nudt16l1 Gatm Idh3g Fbp1 Pcolce Rpl29 Arl2bp Etf1 Cryz Atp6v1a Zfp354a St3gal5 PTHR1
Atp1b1 Cmpk1 Psmc4 Adi1 Enpep Nme2 Adamts1 Psmd2 Acsm2 Eps8 Rpl12 Tff3 Hpgd Mrps7 Kcna2 Ndufs2 Retsat Tmem252 Clta Cxcl12 Faap24 Slc19a1 Mif Atp5mf Atp6v1f
HIAT1 Scoc Sdhb Pecr Tagln Pxmp4 Slc6a8 Grhpr Glul LOC120102456 Atp5f1a Tsen34 Banf1 Calb1 Adsl Dync1li2 Eef1b2 Aqp7 Palm2akap2 Crtap Dusp7 Rdh16 Trappc1 Akr7a3 Snw1
Cib1 Atp6v1c1 Chpt1 Fbln5 Lrpap1 Auh Gbe1 Ndel1 Ncbp1 Spp2 Prdx1 Ndufb7 Aldh6a1 Kat5 Calml4 Nipsnap1 Psmd4 Eif4a1 Abcb6 Hsbp1 Upb1 Ugdh Rin2 Agxt2 Comtd1
Serp1 C13h1orf115 Phb2 Psmc2 Pxmp2 Aifm1 Hadh Arl8b Mrps33 Rbm8a Cotl1 Fh Gsta3 Galnt11 Tst Add3 Lamtor2 Rarres2 Pacc1 Ren Mrpl43 Apcs Vps29 Nisch Fahd2a
Dnaja2 Acta2 Mrpl28 Gpm6a Hmgn1 Rab29 Akr1a1 LOC685548 Hspa8 Hddc3 Psma4 Ak2 Nob1 Ywhag Hao2 Cavin3 Rbp1 Gnptg Tmed7 Btf3 Psph Fads1 Arpc1a RGD1563521 Mgat4b
Acadl Stmn1 LOC690109 Cd74 Pef1 Krt7 Rps8 Gspt1 Mtch2 Ndufa3 Plpbp Hexa Rpl39 Rrp7a Abhd17c Mcrip2 Rfk Slc25a4 Rps20 Zc3h15-ps3 Col4a5 Rnf10 Gal Ybx3 Rps17
Prph Tcp1 Ndufaf8 Dpp7 Sult1c2a C18h18orf32 Ctsh Sdf4 Lypla1 Pgam1 Ap2m1 Sfrp2 Babam1 Umod Top1 Fibp Lactb2 Ehd1 Samm50 Pkig Sod1 Uqcrh Stmp1 Prxl2b Anp32e
Zfand6 Ppp1r18 Cltrn Psmd13 Tmed9 Plcb1 Gdi2 Slc4a4 Ssr2 Rpl32 UGT1A6 Nedd4 Cmbl Ppp2ca Ldhb
